# CRCGN013_HEPG2_24H:H19

Organism: Homo sapiens
Source: Harmonizome dataset Carcinogenome Chemical Perturbation Carcinogenicity Signatures
Set type: small molecule perturbation
Association: gene-small molecule perturbation associations by differential expression of gene following small molecule perturbation
Measurement: gene expression by L1000 assay

pyrimethamine 40.6 um perturbation at 24 h in HEPG2 (Carcinogenome)

Increased expression (87):
- CDPF1 (cysteine rich DPF motif domain containing 1)
- LCN2 (lipocalin 2)
- KIFBP (kinesin family binding protein)
- TIMP2 (TIMP metallopeptidase inhibitor 2)
- CNPY3 (canopy FGF signaling regulator 3)
- EDN1 (endothelin 1)
- S100A4 (S100 calcium binding protein A4)
- CEBPD (CCAAT enhancer binding protein delta)
- NPC1 (NPC intracellular cholesterol transporter 1)
- INPP1 (inositol polyphosphate-1-phosphatase)
- GPATCH8 (G-patch domain containing 8)
- GLRX (glutaredoxin)
- IER3 (immediate early response 3)
- NR1H2 (nuclear receptor subfamily 1 group H member 2)
- LGALS8 (galectin 8)
- ADGRE5 (adhesion G protein-coupled receptor E5)
- BACE2 (beta-secretase 2)
- IGFBP3 (insulin like growth factor binding protein 3)
- NPDC1 (neural proliferation, differentiation and control 1)
- SNX7 (sorting nexin 7)
- ACOT9 (acyl-CoA thioesterase 9)
- GOLT1B (golgi transport 1B)
- MYLK (myosin light chain kinase)
- P4HA2 (prolyl 4-hydroxylase subunit alpha 2)
- CIAO3 (cytosolic iron-sulfur assembly component 3)
- TUBB6 (tubulin beta 6 class V)
- P4HTM (prolyl 4-hydroxylase, transmembrane)
- SQOR (sulfide quinone oxidoreductase)
- VAT1 (vesicle amine transport 1)
- MVP (major vault protein)
- MEF2C (myocyte enhancer factor 2C)
- HLA-DRA (major histocompatibility complex, class II, DR alpha)
- RRS1 (regulator of ribosome synthesis 1)
- ITGB5 (integrin subunit beta 5)
- DYNLT3 (dynein light chain Tctex-type 3)
- TRIB1 (tribbles pseudokinase 1)
- KHDC4 (KH domain containing 4, pre-mRNA splicing factor)
- FHL2 (four and a half LIM domains 2)
- TWF2 (twinfilin actin binding protein 2)
- MTHFD2 (methylenetetrahydrofolate dehydrogenase (NADP+ dependent) 2, methenyltetrahydrofolate cyclohydrolase)
- DDB2 (damage specific DNA binding protein 2)
- CDC45 (cell division cycle 45)
- LRP10 (LDL receptor related protein 10)
- CD40 (CD40 molecule)
- AMDHD2 (amidohydrolase domain containing 2)
- TPD52L2 (TPD52 like 2)
- LSR (lipolysis stimulated lipoprotein receptor)
- KLHL21 (kelch like family member 21)
- DUSP6 (dual specificity phosphatase 6)
- MICALL1 (MICAL like 1)
- ERCC5 (ERCC excision repair 5, endonuclease)
- HSPA1A (heat shock protein family A (Hsp70) member 1A)
- AUP1 (AUP1 lipid droplet regulating VLDL assembly factor)
- PNKP (polynucleotide kinase 3'-phosphatase)
- BECN1 (beclin 1)
- DNAJB2 (DnaJ heat shock protein family (Hsp40) member B2)
- CYTH1 (cytohesin 1)
- P3H3 (prolyl 3-hydroxylase 3)
- MOK (MOK protein kinase)
- MAFF (MAF bZIP transcription factor F)
- TICAM1 (TIR domain containing adaptor molecule 1)
- VPS33B (VPS33B late endosome and lysosome associated)
- DIPK1A (divergent protein kinase domain 1A)
- DNMT3A (DNA methyltransferase 3 alpha)
- CD2AP (CD2 associated protein)
- UCKL1 (uridine-cytidine kinase 1 like 1)
- PROCR (protein C receptor)
- UBQLN2 (ubiquilin 2)
- ABL1 (ABL proto-oncogene 1, non-receptor tyrosine kinase)
- HTRA1 (HtrA serine peptidase 1)
- TUBG2 (tubulin gamma 2)
- LARP6 (La ribonucleoprotein 6, translational regulator)
- YPEL5 (yippee like 5)
- RFNG (RFNG O-fucosylpeptide 3-beta-N-acetylglucosaminyltransferase)
- YJU2B (YJU2 splicing factor homolog B)
- C1GALT1 (core 1 synthase, glycoprotein-N-acetylgalactosamine 3-beta-galactosyltransferase 1)
- APOBEC3C (apolipoprotein B mRNA editing enzyme catalytic subunit 3C)
- PLOD3 (procollagen-lysine,2-oxoglutarate 5-dioxygenase 3)
- ANTKMT (adenine nucleotide translocase lysine methyltransferase)
- NFE2L1 (NFE2 like bZIP transcription factor 1)
- ATP1B1 (ATPase Na+/K+ transporting subunit beta 1)
- HLA-DMA (major histocompatibility complex, class II, DM alpha)
- APBB1 (amyloid beta precursor protein binding family B member 1)
- BNIP3L (BCL2 interacting protein 3 like)
- ANO10 (anoctamin 10)
- BAMBI (BMP and activin membrane bound inhibitor)
- AKR1B1 (aldo-keto reductase family 1 member B)

Decreased expression (126):
NT5DC2, CDC20, ANKRD10, ISOC1, PLK1, C2CD5, CASP3, SLC7A5, PSRC1, CCNB1, RXYLT1, CEBPA, NLRP2B, ZDHHC6, DNAJA3, DHX29, FASTKD5, FGFR4, RUVBL1, CD320, CRK, LSM6, TOP2A, INTS3, CCNA2,
TRAP1, PYGL, RPS4Y1, LBR, AURKB, B4GAT1, ABCB6, ITGAE, ADI1, MRPS2, PECR, TCERG1, SLC25A13, SLC37A4, PSME2, NIT1, MELK, CDK1, CDKN1B, ATXN2, EZH2, BIRC5, ZW10, PCNA, DDX3Y,
TBC1D31, SOAT2, AGL, DBF4, BCCIP, CASP7, UBE2C, UBE3C, ELAVL1, PRUNE1, GALE, CPSF4, C5, ERC1, NUP85, ITGB1BP1, CEP55, HMGCR, CDK4, MBL2, CDKN3, TCTN1, RIDA, POLR1G, ZNF200,
RAB20, CFHR5, PKDREJ, CHI3L2, MAP4K4, HMGCS1, POLR3B, TUBD1, FBXO5, YAF2, SOBP, STIMATE, TMEM161A, RGS2, G3BP1, SERPIND1, DDIT4, CSTF3, PSMG1, ARB2A, C8A, SORL1, SLC7A2, PIPOX, ENOPH1,
NR2E1, XPOT, NENF, ASF1B, RXRA, MVD, COG4, F9, AKR7A2, RITA1, A1CF, STX4, HACD3, HADH, NFKBIA, INHBE, GNAS, HSD17B11, NUP62, PSME1, PBK, STUB1, PYCR1, TFDP1, BCKDHB,
RACGAP1
